CRCGN017_MCF10A.TP53.M_24H:F16
Homo sapiens, Harmonizome dataset Carcinogenome Chemical Perturbation Carcinogenicity Signatures

1,2-dibromoethane 98.95 um perturbation at 24 h in MCF10A.TP53.M (Carcinogenome)

Set type: small molecule perturbation
Association: gene-small molecule perturbation associations by differential expression of gene following small molecule perturbation
Measurement: gene expression by L1000 assay

Increased expression (14):
- HBA1 (hemoglobin subunit alpha 1)
- SSBP2 (single stranded DNA binding protein 2)
- ACAA1 (acetyl-CoA acyltransferase 1)
- HMGA2 (high mobility group AT-hook 2)
- TLCD3A (TLC domain containing 3A)
- SPRY2 (sprouty RTK signaling antagonist 2)
- FOXD1 (forkhead box D1)
- MOK (MOK protein kinase)
- GCSH (glycine cleavage system protein H)
- MYC (MYC proto-oncogene, bHLH transcription factor)
- TGFBR2 (transforming growth factor beta receptor 2)
- SPCS1 (signal peptidase complex subunit 1)
- UBQLN2 (ubiquilin 2)
- FZD6 (frizzled class receptor 6)

Decreased expression (62):
- ISOC1 (isochorismatase domain containing 1)
- CCNB1 (cyclin B1)
- DNM1L (dynamin 1L)
- COG7 (component of oligomeric golgi complex 7)
- WASHC4 (WASH complex subunit 4)
- KRT14 (keratin 14)
- YARS2 (tyrosyl-tRNA synthetase 2)
- MAPK13 (mitogen-activated protein kinase 13)
- TRIB3 (tribbles pseudokinase 3)
- ZNF652 (zinc finger protein 652)
- PPP4C (protein phosphatase 4 catalytic subunit)
- NPIPA6 (nuclear pore complex interacting protein family, member A6)
- PYCARD (PYD and CARD domain containing)
- GTF2H3 (general transcription factor IIH subunit 3)
- PEG3 (paternally expressed 3)
- TRMT2B (tRNA methyltransferase 2B)
- ARPIN-AP3S2 (ARPIN-AP3S2 readthrough)
- CALY (calcyon neuron specific vesicular protein)
- PPP2R5E (protein phosphatase 2 regulatory subunit B'epsilon)
- TENT4A (terminal nucleotidyltransferase 4A)
- DSG2 (desmoglein 2)
- FLCN (folliculin)
- GDF15 (growth differentiation factor 15)
- TEAD3 (TEA domain transcription factor 3)
- EVX1 (even-skipped homeobox 1)
- ZNF669 (zinc finger protein 669)
- ITGAM (integrin subunit alpha M)
- LMBR1L (limb development membrane protein 1 like)
- THBS2 (thrombospondin 2)
- GOLT1A (golgi transport 1A)
- GATC (glutamyl-tRNA amidotransferase subunit C)
- DOK2 (docking protein 2)
- SYNPO2 (synaptopodin 2)
- IL17B (interleukin 17B)
- ACAN (aggrecan)
- SPATS2 (spermatogenesis associated serine rich 2)
- MRPS10 (mitochondrial ribosomal protein S10)
- ADAMTSL4 (ADAMTS like 4)
- XPNPEP3 (X-prolyl aminopeptidase 3)
- EFS (embryonal Fyn-associated substrate)
- VEZT (vezatin, adherens junctions transmembrane protein)
- ZNF91 (zinc finger protein 91)
- IFNB1 (interferon beta 1)
- SLC35A1 (solute carrier family 35 member A1)
- SCN2B (sodium voltage-gated channel beta subunit 2)
- MATN4 (matrilin 4)
- ZNF74 (zinc finger protein 74)
- PCDHGA8 (protocadherin gamma subfamily A, 8)
- BID (BH3 interacting domain death agonist)
- RASGRP3 (RAS guanyl releasing protein 3)
- ZNF611 (zinc finger protein 611)
- ATP1A3 (ATPase Na+/K+ transporting subunit alpha 3)
- FIG4 (FIG4 phosphoinositide 5-phosphatase)
- ETV3 (ETS variant transcription factor 3)
- UBFD1 (ubiquitin family domain containing 1)
- IL10RA (interleukin 10 receptor subunit alpha)
- CAMKV (CaM kinase like vesicle associated)
- TBK1 (TANK binding kinase 1)
- TMT1A (thiol methyltransferase 1A)
- USP15 (ubiquitin specific peptidase 15)
- CNTN1 (contactin 1)
- TEP1 (telomerase associated protein 1)
